Experiment: lncRNA67 experiment 248
Species: Homo sapiens
Database: LncRNA2Target, expression changes after lncRNA knockdown or overexpression

Genes that go up (8):
GMPSP1, ELMO1, DKKL1, GBP1, ZNF296, MORF4L2-AS1, SF3B2, KLF7

Genes that go down (7):
KRT8P1 ZNF583 CHD1-DT COQ10B PLSCR3 CHODL PAFAH1B2
